Organism: Homo sapiens
Source: Harmonizome dataset LINCS L1000 CMAP Chemical Perturbation Consensus Signatures
Set type: small molecule perturbation
Association: gene-small molecule associations by differential expression of gene following small molecule perturbation
Measurement: gene expression by L1000 assay

Increased expression (233):
RNF2, SUPT5H, MYBL2, ILRUN, CLSTN1, ADIPOR2, TRIM28, DYRK1A, BAG6, PRCC, SEC16A, TBC1D13, RANGAP1, PEPD, POLDIP3, MAP3K11, MIER2, POU5F1B, DDX41, CELSR3, TMEM214, MEPCE, CYTH2, RBM14, PAK4,
ADAR, SUPT6H, SH2B2, SMG5, RHOG, KCTD15, TUBGCP2, PKMYT1, RRBP1, DOK2, PCGF2, SART1, CCT3, GSK3B, KCTD2, NISCH, PRRC2B, TUBB3, CLIP2, PRPF6, SF3B4, EIF4G1, ARPC4, IP6K1, KMT2B,
ACOT7, TRIM26, NPLOC4, ZNF335, RNF40, ZNF574, SF3A2, PPP6R3, PIAS4, PELP1, CELSR2, CNOT9, TENM3, NOC2L, KLF15, PLEKHM2, EEF2, INTS1, IQCE, BRMS1, EIF3B, UBA1, ASGR2, IRX5, POLD1,
CBS, RUBCN, RXRB, BIK, SF3B2, PLOD1, TUBB4B, LANCL2, IL23A, INTS15, ERCC6L, ATP13A2, VPS51, SMG6, SLC7A5, SENP5, RELA, BSCL2, SGTA, FOXK2, SEC61A1, HDAC5, POLRMT, CAMK2B, MED16,
UBE4B, GDF3, YJU2, MAP2K2, POU5F1P3, CNNM3, TECR, SRRT, PPM1G, UBE2Q1, ATG9A, INA, RNF187, ATG13, GRK6, KDM1A, BCL7A, PNPLA6, PIP5K1C, GSK3A, NFE2L1, CLK3, TATDN2, RBM42, KPTN,
UBE2O, ULK1, GCN1, ILF3, PLD3, CDC25A, NCF1C, ZNF408, SH3GL1, SLC3A2, PRRC2A, SLC9A1, PRKCSH, PIP4K2B, CARS1, CA5BP1, HSPBP1, ZNF668, MMP3, KIF2C, TFE3, MAST1, NTN1, SBF1, GTF2F1,
ARF1, AGPAT1, CD300C, KLHL21, DDX49, MGAT1, GTPBP1, TBC1D10B, GNAI2, TBCD, CCHCR1, MAN2B1, SLC25A44, SND1, SPTAN1, ASCC2, DSCAM, DNM2, SLC6A9, PRL, DGKD, ZIC3, PYGB, ATP5F1D, ATP1A1,
DGKZ, SPHK2, DCTN1, HROB, SETX, LCK, MRTFA, NR4A2, PRUNE1, MYH7B, MMP1, GARS1, RAB6B, NSD1, GMDS, BTF3P11, EXTL1, PRKAR1B, TESPA1, SSBP3, B4GALT3, NUCB1, CDV3, TSPYL2, MRPL28,
PLVAP, CNNM1, ZBTB17, SAFB, AP2A2, BRSK2, ZFP36L1, MBD3, HTR6, ASB6, SLC25A28, FOXH1, KIF22, FURIN, P3H1, GLG1, RNPEPL1, AEBP1, UPF1, CD81, GFRA2, IL12RB2, IRF3, PRKN, KLHL18,
RRP1B, SPAG5, FOCAD, CNOT3, AARS1, HTT, ARID5A, COPG1

Decreased expression (267):
SEC61A2, RNF170, CHCHD3, TMEM33, LAMA3, SENP7, DUS4L, PMS1, SLC25A12, CASP8, NUDT6, PPIC, UQCRC2, ZCCHC4, PLAGL1, CDKN2AIP, NUBPL, UQCRQ, GSTM4, ZNF493, ANAPC10, PEX3, TEFM, TBC1D19, RXYLT1,
KIF5B, PRR5L, SKIC8, IL18, PIGC, PON2, VAV3, TUSC3, RHEBP1, ZMYND11, PRMT3, HIBCH, CRYZ, LACTB2, RCBTB1, ACADM, METTL8, GIN1, HEMK2, STAU2, UBA3, TRMT61B, SDHD, SPAG16, RWDD3,
CRBN, SYNJ2BP, ATF1, ZNF226, RAB28, POLE2, SPATA7, DEPDC1B, COX7C, CRYZL1, COA1, TCFL5, STX18, EXOG, MRPL16, NIPSNAP3B, DPY19L4, UBE2K, OSGEPL1, TSEN2, TANK, HOXA11, TSFM, ARAP2, FERRY3,
DERA, KIN, NDUFB3, CD34, SRI, FPGT, RPP14, TMEM186, RPE, DNAJC10, HEATR3, PSMD7, SNX24, GTF2A2, GPALPP1, MECOM, TCIM, ADPRM, RPP40, SIAH1, NUP37, NAE1, PWP1, SMIM8, KLF5,
POT1, KRT10, AP4S1, PGGT1B, DTWD1, METTL5, PTER, CARHSP1, GDE1, B3GALNT1, ERAP2, SORD, BMPR1A, MRPL33, COMMD10, MINDY3, HILPDA, SUCLG2, NME7, GTF3C3, XPA, CFLAR, YAF2, RAB29, POLR1F,
ZNF426, RPS15A, MFSD6, TRMT13, ACOX3, KLHL23, ZNF484, PLA2G4A, NOC3L, MARCHF7, PPP1R12B, SGPP1, TRMT11, RNFT1, FCGR2B, RNASEH1, ACSM3, RTRAF, MTERF3, MTRF1, GNG10, ARL5A, ZNF770, MATN2, RAB40A,
MYCBP, LAMTOR5, MRPS33, MTX2, ECI2, SP110, BAG2, HOPX, MLH1, FAM149B1, COMMD8, CGRRF1, DCAF17, MRPL13, STK32B, HLA-DMB, ARMC1, DLD, DUSP12, SEPTIN8, HPF1, RABEPK, PCID2, PPCS, C1GALT1C1,
COQ9, RPGRIP1L, BARD1, SNAPC3, CLN5, YIPF6, PRIM1, THNSL1, FH, TSC22D1, MAGEA3, GUF1, DYNC1I2, EEF1B2, MRPS22, NIPSNAP2, WASHC5, FASTKD2, QTGAL, TRAPPC13, C1orf56, ADORA2B, BET1, PDHB, MFAP4,
SDHAF3, PLS1, ZBTB25, COX11, ATP5MC3, PBK, PPP3CA, SLCO1C1, CTBS, KLF3-AS1, GALK2, HOXA10, TMEM100, MAGEA12, P2RX4, MED31, ACYP1, LSM8, ERCC8, SLC35E3, TGIF1, SNAPC5, EEF1E1, DYNC2LI1, TUBGCP4,
PSMD11, TEX10, SLC38A6, SLC18A2, SLC26A2, NTAQ1, DGUOK, IER3IP1, MPHOSPH6, RMND1, EZH2, RMI1, HLA-DPA1, DCTPP1, POLI, HINT1, FASTKD3, NDUFA8, PDE3A, KRCC1, DSE, L3MBTL1, LYPLA1, GPR85, ING4,
CALU, PCLAF, SLC25A24, ERI2, NOL8, GEMIN2, RAD51C, METTL17, POLR2K, RPS21, NUDT13, COPS5, SNRPD1, ZNF706, LEPROT, IL2RA, PMPCB

Gene list: BRD-K22606370
